# SARS-CoV_12Hour_20090954_GSE17400

Organism: Homo sapiens
Source: Harmonizome dataset GEO Signatures of Differentially Expressed Genes for Viral Infections
Set type: virus perturbation
Association: gene-virus associations by differential expression of gene following viral infection
Measurement: gene expression by microarray

Increased expression (300):
RPLP0 CRTC1 MUS81 SPRN PTX3 GRIN2C SH3GLB2 TRARG1 GAPDH CGGBP1 CAAP1 FOS ASNS TPX2 BDH2 RPS13 PRPF4 AKIRIN1 PDHX RAD21 SNCG LHFPL2 ZNF322 AURKA NOX3
LOC100499221 PLEKHG6 ZNF707 TP73 TXNDC15 HR RPS9 MAP3K10 GRAMD1C RCCD1 ANKRD46 MOCS2 CDC37L1 NPRL2 DPM2 CFP ZNF483 KRT8 KCNIP3 RAB5C CEP55 CAMK2B MOXD1 HNRNPUL1 CDT1
SLC25A33 SAAL1 ZNF395 PTMA RBM17 MYLK2 MRC2 RUNX3 CXADR TRBV27 CDKN3 RPL36A GPC4 LRRFIP2 TAOK2 RGS2 CMIP PHF23 H2AJ SH3GLB1 EXOC5 IER3 B3GNT1 LOC100507462 TSKU
ZNF107 IDI2-AS1 SCYL2 CCT4 SH3RF1 HELQ FAABTP ECD TGM4 PARD6G DLC1 FANCI CNOT3 GPSM2 LOC100506446 TMEM72 BTBD10 SACK1D UBE2H SRRT DGCR5 TRIM3 ZFPM1 SPEG EEIG2
MLYCD NFAM1 THAP12 RARA CDKN2A CNBP FBRS SDHC MTMR11 B3GALT2 APOO MARK4 ZNF41 RRM2 TRIM24 RPS4X TTYH3 AMOTL1 ARID2 NFKBIB PKDCC NCKIPSD GHRL SART3 ATF4
CC2D1A UBTF YEATS2 UBE2C RNPEPL1 DUSP1 BTBD2 SNCA SIRT5 KLHL35 UQCR11 SNX12 SNORA68 IPO7 RGS19 ZSCAN29 PROCA1 KDM8 RBM41 AKAP13 TNFAIP1 ALPK2 MGAM ACTN1 MTFR1
HAB1 SNRPD1 BPI ZNF316 RAD1 BBS7 DPYD UBE2T KIAA1586 TUSC2 SESN2 UBR7 STRA6 GDF2 UNC5B ARL5B ZNF25 ADRA2A SHROOM1 MMP16 MSI1 DNAJC1 CPSF4 LOC142937 CRYAA
DUX1 PA2G4 CDK7 ASRGL1 DRG2 ENDOD1 SLC43A2 TAB2 KRT19 TRBV7-3 SERPINH1 ATP5MC2 SLC40A1 NCAPH MTMR2 MUC3A IGHM SLC25A39 ARTN SMG5 IGSF9B NECTIN2 ATP1A1 ST3GAL2 TINF2
H2BC10 IMP3 GNG7 ANKRD22 TTC38 MON1A TXNDC12 CKAP2 MAPKAPK3 SRPX2 USP5 HNRNPA0 HIGD2A RPL22L1 FOLR2 SLC45A3 TUBA1B PINK1 SFTA1P BACE2 DCAF5 CYP2F1 DR1 FXYD2 PTGES2
RPL34 POLR2F RFWD3 SHB COMP SLC6A8 GNL1 SLC33A2 RUSC1 PDZRN3 PLK1 SHCBP1 ZNF775 ATG3 HNRNPC ANKRD13B DNTTIP2 MRPL9 MCRS1 KIF11 SH3GL2 SFXN5 RPL41 GRIK1 PEA15
SMAP2 ADAMTSL5 SELENOI MAP2K3 NSD1 ANKS4B GRK1 CTSC EXOC6 EXOC6B RBFOX2 PTTG1 ZNF861P CLPP TWSG1 GDAP1L1 EPC1 S100A11 NAPSA TRAFD1 GSTP1 DBH-AS1 BCRP3 FRMD4B TICAM1
ZSWIM9 DEPDC1 TGFBR3 RNF212 PIGC RPL36AL VPS16 BMP7 SELENOW VIRMA CTDSP1 NDUFB9 PHLDB1 ERVW-1 CHL1 DDIT4 MICAL2 C8A CACTIN KIF18A CARS1 PNPLA2 DCUN1D3 KCNQ1DN COG6

Decreased expression (300):
GNG13, KLB, METTL25, CLTC, PPP2R1B, OSBP2, SGO1, ZNF776, C5orf24, EXOSC10, LOC440434, VNN1, GDAP2, HELB, YLPM1, PSG9, PCSK7, MISO1, GPATCH2, DCAF17, KATNBL1, CYTH4, SPINK13, HAVCR1P1, NEU3,
PTCD2, LOC100499489, AHRR, SRR, RECQL5, RPS6KA5, NEBL, TANC2, TLR7, LOC153682, ZNF271P, RFFL, PCDH10, ZNF780B, ERCC4, LOC100506071, ABCC4, KRTAP2-1, CAMSAP2, GK5, FAM85A, SCRG1, INPP4A, RNF24, MSRB3,
XYLB, PRPF18, ERAP2, PVRIG, EIF2AK3, AXIN2, TMPRSS13, UQCC5, LGI3, RNGTT, ALG10B, PLA1A, RIMS2, HCG27, KIAA1217, VPS50, ZNF701, CALML4, LOC100288490, CYP2C9, GTF2A1, VWDE, DKFZP547J222, FOXP2, LMBRD2,
LINC02915, AQP6, SRD5A3, CD34, ZNF738, DLEU7, BSND, INHBE, GPRASP1, CYP3A7, MAPDA, LOC284930, ZC3HAV1L, NLRC3, FABP1, PPP1R3E, SP100, SPATA31H1, OTUB2, SFT2D3, ARL10, LINC01553, TPTE2P1, ZNF180, CTNS,
CASP8, OR7A5, FAM20A, BLZF1, MATN1, RHPN1-AS1, TTF2, AKAP12, CDK5RAP2, NAV2, LOC400756, CPEB2, RPP30, NUDT10, EPCIP, CR2, CD28, LCN2, NDUFS1, VAX2, PPEF1, CBY1, DNAJC6, PHAF1, HTR2A,
CNR1, PPP4R1L, OSGEPL1, H4C11, ZIM2, ZDHHC21, FAM66D, SRGAP3, WNK1, SPIN4, FAM66C, ATP6V1C2, LIPF, BCL2L11, HECTD1, TMEM87B, SPIN3, GRHL3, TGM7, CRYBB1, DCAF13, EPM2A, SCFD1, ADGRD1, CCDC149,
CBL, THEM4, DAAM1, PDCD2, DGKE, MED24, RLBP1, ZNF248, SNX1, PRKCB, MZF1, C1S, EIF4G2, LAMA3, FGF5, HGSNAT, NLN, ALKBH6, LINC01547, STN1, FLJ12825, ARIH2OS, LOC100130950, TMF1, SPRY4-IT1,
TP53INP1, ANGEL2, TRIM69, IL1RAPL2, ZNF343, AFF4, WIPI2, EPG5, SEPTIN11, LOC100996286, LOC145783, DNAJC12, MT1E, KRT12, PRMT5-AS1, SERPINA7, PLXNA3, NUDT12, TFCP2, NRBP2, N4BP2L1, GTF2H2, LOC643085, DNAJB13, CNOT9,
FSD1L, OPA1, LAIR1, P2RX5, CDKL1, RPL17, MS4A4A, KIR2DL1, VPS26C, UMOD, ARID4B, SLC60A1, BTBD17, SOCS4, PAX2, P2RY6, FUT6, KLHL1, BRICD5, LOC284080, ZNF641, GIT2, CALCA, CD109, LOC100130872,
BTRC, COPS7B, FAM223B, TCP11L1, DRC4, SGMS2, KICS2, CPB1, BBS9, CCDC112, AP4B1, LOC339539, CSH1, EFHC1, PTPDC1, EPB41, EHBP1L1, TRIM52, KRTAP4-3, SKIC8, MIR4453HG, FANCF, WDR35, PTGIS, OR1G1,
TP53INP2, GRM5, SCEL, FAM135B, SOFU1, ELFN1, GUCA2B, MKRN2, CLOCK, B9D1, UBE2W, GBA1, GNPTAB, TIAM1, CHRNA3, FYRD1, GRID2, KCTD18, CRISPLD2, TMEM44-AS1, DLEU7-AS1, PATJ, LOC100507250, ZCCHC24, HEXA,
ARHGAP28, ZNF254, PHEX, PTGDS, FAS-AS1, PIGL, OR4D1, SIRAL1, BHLHE41, CDH7, TET1, ZBTB9, VEZT, FNTB, LGALS8, HCP5B, NAPB, COL4A5, SLC19A3, OCA2, EME2, LRRC28, LIN54, TJP2, RANBP10

Study: GSE17400
Link: http://www.ncbi.nlm.nih.gov/geo/query/acc.cgi?acc=GSE17400
